Organism: Mus musculus
Source: Enrichr library RNAseq Automatic GEO Signatures Mouse
Set type: genes differentially expressed between conditions of a GEO RNA-seq study

Up-regulated or higher (250):
Igf2bp3, Pax6, Igfbp2, Smarca1, Psmb8, B3gnt7, Prune2, Cyp2b23, Casp7, Gpc3, Zhx1, Dact1, Zfp36l2, Kdm6b, Hdc, Dmrt1, Gprc5c, Nudt19, Dner, Nes, Rfx1, Pls3, Zic2, Fgfbp1, Pcdh1,
Slc27a2, Btbd17, Leng8, Gsap, Plce1, Emb, Slc38a4, Grm6, Pten, Slc2a1, Tmem145, Syvn1, Tgm3, Map6, Kin, Slc30a1, Srp54a, Mrps31, Sult5a1, Ldhb, Rpl10a-ps1, Pou3f1, Tcf7, Ccno, Epb41l4a,
Gm20431, Slc7a7, Helz2, Gm8203, Lef1, Mt2, Anp32b, Gadd45a, Klf4, Gm12481, Cxcl12, Creb5, Rab34, Scand1, Slc16a2, Rpf1, Llph-ps2, Gbp2, Atf7ip, Gm10053, Dhx33, Tfap2c, Foxr2, Nlrp9b, Tyw5,
Eddm13, Trappc1, Ankrd48, Homer3, Pitx2, Mapre2, Tcf15, Cox20, Cep126, Exosc1, Unc5b, Pin4, Axin2, Ptbp2, Chd3, Cpeb1, Vamp2, Rfx6, Mt1, Ccnl1, Gfra1, Hmox1, Trh, Sumo3, H3c1,
Rsph4a, Zdhhc13, Enpp2, Wnt8a, Lpar1, Tmem97, Rmc1, Rragb, Zfhx2, Reep3, Dhfr, Cnn1, C1qbp, Gm44431, Ca2, Vill, Ca3, Cass4, Egr1, Nod1, Gm12070, Smim40-ps, Dnajc7, Gm7367, Mns1,
Sec11a, Lpar4, Otx2, Spry2, Fhod1, mt-Nd4l, Foxj1, Gng3, Mbip, Foxn4, Bhlhe40, Ubr7, Dpp6, Wt1, Wnt5b, Plp2, Ltv1, Chi3l1, Atp6v0d1, Abcg2, Rnaseh2b, Setd1b, Kif1a, 1700030C10Rik, Fam169a,
Fblim1, Nphs1, Txndc17, Abcc4, Irf1, Zfp819, Zfta, Kcnc3, Psors1c2, Nt5e, Pold3, Gm21092, Ranbp17, Oasl2, Zcchc3, Prickle1, Kirrel2, Socs2, Tmco4, Tcte2, Hacd1, Med14, Cenpn, Cdk2ap1, Rbpms,
Cers2, Zmiz1, Klf18, Cnpy1, Erap1, Gm9830, Mmp25, E2f8, Rab25, Raet1e, Gpa33, Stat4, Ca4, Hhip, Pak1, Nxn, Pde2a, Hmgn5, Kpna2rt, Lhpp, Alpl, Slc2a3, Atf5, Lsm7, Bcl3,
Pde4b, St8sia3, Ror1, Anxa11, Syt11, Porcn, Mogat2, Actn3, Lemd1, Pim2, Slc23a4, Vrtn, 4932415D10RIK, Stmn4, Stag2, Sgip1, Epha1, Cfap74, Ppp1r10, Fgf17, Hexa, Meaf6, Tma16, Nid2, Tcea3,
Csn3, Padi4, Prtg, Tmem141, Snapin, Map7d3, Gm5620, Plcxd1, Rbp1, Sema6a, Aif1l, Erdr1x, Surf2, Sulf1, Zic5, Cdk6, Ebf1, AC152063.15, Tfeb, Ggct, Tapbp, Fermt1, Gpx4, Myrf, Fgf5

Down-regulated or lower (250):
1500009L16Rik 1700030K09Rik Abcc1 Acan Acap2 Acp7 Adamts9 Adcy1 Adrb1 Aga Ahsg Aifm3 Aldh3a1 Ap3b1 Apod Arhgef15 Arvcf Asph B3gnt5 Bach1 Bambi Barx1 Bcl2l14 Bdh1 Bin2
Birc7 Bmp6 Bnipl Calr3 Camk2a Camkk2 Cblb Cbr3 Cd109 Cd47 Cd55 Cd79a Cfh Cldn5 Col5a3 Cpox Cpxm1 Cth Ctsw Cyp2s1 Cyp4f39 Dennd1b Dgcr2 Dgka Dmrtc1c1
Dmrtc1c2 Dop1b Dppa4 Dpysl3 Efhc2 Ehf Eif2b5 Emilin1 Eps15l1 Eya1 Fam43a Fam43b Fbxo45 Fgl1 Flrt1 Fmn1 Fstl1 Fthl17a Fthl17c Fthl17f Ftl1-ps1 Fut9 Fyttd1 Gart Gas6
Gbx2 Gldc Glud1 Gm13230 Gm13655 Gna15 Gpha2 Grtp1 Gsk3b H6pd Haghl Hapstr1 Hck Hrc Hsd3b7 Hspb8 Hspbap1 Idh1 Ift46 Igsf23 Iqcg Irf2bpl Irx2 Kank4 Kcnc4
Elk3 Kdr Khdc3 Kif26b Klf15 Klhl22 Kndc1 Krt13 Lama1 Laptm5 Ldlrap1 Limch1 Liph Litaf Lmx1a Lrrc58 Lurap1l Macf1 Magec2 Map2 Med12l Med26 Megf11 Mmrn2 Mpzl1
Msln Mybpc2 Myo18a Myo1b Myo1e Naa11 Nccrp1 Neurod1 Nhsl3 Niban1 Nid1 Nkx6-3 Nnmt Nos3 Notch1 Nova2 Nptx2 Nrg2 Nrxn1 Nxpe3 Nyap1 Osbpl11 P2rx2 Palm3 Parn
Pcdh19 Pcdhgb5 Pde9a Pim3 Pink1 Piwil2 Pla2g7 Plcb1 Plet1 Plod1 Pltp Podxl Poglut1 Pou2f3 Ppm1j Prnd Prx Psmd2 Pura Pvr Rab38 Radx Rasgrp1 Rbms2 Rlbp1
Rnf152 Robo1 Rps27rt Rrm2b Rrn3 Rsph6a S100a16 Satb2 Sdc4 Sdf2l1 Sec14l1 Senp2 Septin5 Serping1 Sfrp1 Sh3d19 Sh3kbp1 Sh3rf1 Sipa1l2 Slc25a20 Slc31a1 Slc34a3 Slc44a4 Slc49a4 Slc6a8
Slc8b1 Slc9b1 Snx18 Acat2 Sox8 Spsb4 St3gal6 St8sia1 Stac2 Sting1 Susd2 Sycp1 Syne2 Synm Tek Tex15 Tgm2 Tkfc Tm7sf2 Tmem106a Tmem39a Tmem45a2 Tmem45b Tmem50b Tmtc2
Tnfrsf8 Tnip1 Trim13 Trim2 Trmt2a Trpm4 Tspan14 Tvp23a Ubr3 Ubxn7 Umps Unc13d Usp46 Vash1 Vav1 Wnt5a Wwc2 Xxylt1 Yaf2 Ydjc Ypel2 Zfp268 Zfp980 Zfp991 Znf41-ps

Gene list: Regulation Yaf2 Embryonic Stem GSE113830 1
Study: GSE113830
